Organism: Homo sapiens
Source: Enrichr library LINCS L1000 Chem Pert
Set type: genes differentially expressed after treatment with a drug or compound
Resource: https://clue.io/

Up-regulated or higher (80):
LHCGR, NPHS1, IGHM, IL22RA1, ITSN1, SYNRG, EID1, C2CD2L, APBA3, IGF2R, CNOT8, ITIH4, CPSF7, KLK13, CFH, CBLB, TM4SF1, ADRA1A, ASAP3, MTCL2, ITGA10, EMCN, NR0B1, CAPN6, KIF18B,
DECR2, SHTN1, ANXA7, ZNF821, IFI44L, FGFR3, GNAS, IL27RA, NPY, ADSS2, EHBP1, NR3C2, CIB2, KRT31, ACOX1, PTMA, COLGALT2, ATP6V0E1, DNPH1, AKAP17A, TIPARP, CAMK2B, ATOSB, DPY19L2P2, IGFALS,
PPFIA1, PSMB4, CARMIL1, DNASE2, ATP8B2, ASCC1, COL4A3, KRIT1, BCKDHB, NR3C1, CBLL1, HTR5A, IL16, OR10J1, KNOP1, ALG8, ATXN2L, IER3IP1, NKAPD1, BBIP1, FAM50B, NRXN2, F3, DICER1, NR0B2,
GJB3, CNOT3, C6orf120, G3BP2, ITGA2B

Down-regulated or lower (204):
IL13RA1, ASMTL-AS1, SYP, GDI2, CHI3L1, DSN1, CCN2, COL10A1, HEG1, DAAM1, LPGAT1, PHGDH, ANKRD10, ATP2C1, SH3BP5, AOC4P, CERS6, CLDN11, CTF1, AGK, COPE, ANO2, PRPF31, STAT3, CYLD,
HNRNPH2, GADD45A, COPS7A, NUP62, CASP6, EDA, CASP3, OXA1L, GFPT1, PLAAT1, USP14, GNA12, BTG3, ICAM3, DYNLT1, CALCA, GHITM, AQP4, SORBS3, NR1I2, RAB3GAP1, TRIB3, ITPR1, LIPA, DBI,
DNAJA3, ABCF1, CYP7B1, ASMT, FPR3, AP1S1, JADE2, DMAC2L, ESR1, TSR3, COL9A1, PLSCR3, TMCO1, ANGPTL2, CYB561, ATP8B4, ADAM10, AMDHD2, ADCY10, ARHGAP32, SNHG20, HROB, ARID5B, DDX19A, HOXA2,
AUP1, PCM1, CSTF1, WASHC5, EXOC3, ELAC1, HAND2, CD33, KLHL21, DAP, CRB1, CCDC93, SOX11, PIK3R4, ZNF586, MAP2K5, DPYSL3, TP53BP1, GRIN1, CYRIA, COL19A1, PTK2B, GOSR1, PPARG, DMP1,
ARHGAP44, FDFT1, CBFB, RAC2, NNT, CHTOP, CTRL, FUCA1, ADAM11, CD63, ADH5, BHLHE40, DUS1L, EPO, AK2, HLA-B, CCND3, CALML4, BACH1, FKBP8, ADH7, AHSP, HSD17B11, BSPRY, FAM13A,
KIF14, FLAD1, DNAI2, ARID3B, FLOT1, DDX4, GAL, ANO1, FUBP1, DOC2B, PSIP1, AMACR, KLF9, CROCC, DNALI1, HEMK1, HLA-C, BABAM2, PSMD2, PLSCR4, COL9A2, RXYLT1, GNG11, DOK5, FBXL6,
SKIC2, CHIC2, AOAH, CENPC, COL4A3, CYP27B1, PAXBP1, SLC25A14, CD84, ACTN2, DEPDC5, CYP3A43, CCR9, STAT5B, NPC1, DYNC1I1, CDK6, EML3, GHRH, EED, IL6, ABCD2, CSN3, GABRB2, ALOX12,
CALU, SLC19A4P, CCKBR, CTSW, AASS, CCNT2, METRN, CBR3, GJB1, ARHGAP25, SESN1, CYP4A11, SMIM2, C3, ARPC2, KHDC4, JMJD6, SQOR, DCAF8, ABCA1, DPP6, HSF1, CCT8, DAXX, GOSR2,
HIF1AN, DENND1C, AKAP13, ATRX

Set: CPC009 A549 6H-BRD-K83670234-10.0
